Set: Ixazomib_Hs 766T
Species: Homo sapiens
Database: Harmonizome dataset Tahoe Therapeutics Tahoe 100M Perturbation Atlas
Description: Ixazomib perturbation in Hs 766T cell line (Tahoe Therapeutics)
Set type: drug perturbation
Association: gene-drug perturbation associations by differential expression of gene following drug perturbation
Measurement: gene expression by RNA-seq

Increased expression (100):
FLNB, MTSS1, NDRG1, LMO7, IFITM1, PALM2AKAP2, IFITM3, IL1RAPL1, DDX60L, RASAL2, EIF2AK2, S100A10, RPS6, PODXL, HSPG2, TMSB10, PTMA, PDE4D, ALCAM, TGM2, HSP90AA1, JMJD1C, IFI44L, CD55, TMSB4X,
IFI6, SIK3, STC1, IFI27, DOK5, CD44, PALLD, DOCK5, CDCP1, CALB1, GPRC5A, AKAP13, CDK6, OSMR, MPRIP, HERC4, PTK2, ERO1A, ESYT2, CAV2, KDM2A, EFHD2, SERPINE2, F3, ITGBL1,
S100A9, CMIP, DCBLD2, EXT1, MX1, MEF2A, EMP1, DIAPH1, EFNA5, EZR, ITGA2, ATP2B4, SAMD9, DKK1, MKI67, PPFIBP1, MYO10, RICTOR, PCDH1, PPDPF, LRRC8C, SP100, MBNL2, LRRFIP1, ADAR,
TPM3, THSD4, KCNK1, STAT1, TMOD3, CEMIP, TSC22D1, PICALM, TPM4, CAV1, TXNRD1, RNF217, RPS25, CNTNAP3, RPLP2, RPS21, NFATC2, SLC35F3, FUT8, RPL8, PDLIM5, SIPA1L3, SMURF1, ABL2, KISS1

Decreased expression (100):
CLU, AHNAK, ENO1, TIMP3, SQSTM1, HSPA5, ARL6IP1, KCNMA1, KIAA1217, INTS6, SLC5A3, NFAT5, UBC, RPS27A, OGA, ARFGEF2, RPS3, MT2A, RPL13A, PRELID2, ALDH3A1, MDM2, RBM39, CTNND1, VCL,
IFRD1, DHRS3, SDCBP, PHLDB2, PELI2, LIFR, DSCAM, PNISR, LDHA, KIF16B, KLF3, WSB1, SH3PXD2A, GOLGA4, CLIC4, HSP90B1, MEGF6, RPS12, MARCHF6, KDM4B, DST, NCOA3, ITGA10, CAMK2D, SHOC2,
ADAMTS16, UBR4, CSDE1, LGR4, FNIP1, PCBP2, ZNF217, HP1BP3, DENND2C, PLXNA2, UBR5, WLS, RPL37A, SOX13, SPAG9, RPS13, PHF3, PPP1R10, SVIL, MBD5, AP2B1, SPDYA, RSPO2, DDX3X, RALGAPB,
GSN, EIF3H, PKM, CYP3A5, ERGIC3, KDM3A, CAPRIN2, FLNA, ARHGAP29, CDC73, DMXL1, ANKH, WDR26, ATXN1, SEMA5A, SOX5, DYNC1H1, LGR6, CANX, RIGI, IER3, ADSS2, RPL7, KANSL1L, TNRC6B
